# TG-003

Organism: Homo sapiens
Source: Enrichr library LINCS L1000 Chem Pert Consensus Sigs
Set type: genes differentially expressed after treatment with a drug or compound
Resource: https://maayanlab.cloud/sigcom-lincs/#/Download

Up-regulated or higher (246):
ID3, HSPB8, PCOLCE, ST13, DES, DDX3X, CBX6, PLEKHJ1, NTS, SLC6A15, MAFB, GJA1, TUBB2B, TLE2, GPER1, NRN1, EPS8, IGF2BP3, TUBA1A, PLVAP, BSG, CA4, TCF7, FBLN1, CD200,
NTAN1, RRS1, APOB, TLE5, U2AF1, DNAJA1, S100A10, TIMP3, SCD5, PCP4, A2M, TNC, ATP8B1, COXFA4L2, CTSH, SNRNP25, SLC16A1, HNRNPA3, AHR, RAMP3, SRC, CRYBG1, BCAS2, NUDT9, LMNB1,
HSPA8, KMO, NDUFAB1, AFP, AKR1C2, CLU, CCL19, FKBP5, ACKR1, ACKR3, L1CAM, ANGPT1, FXYD2, GPX4, MS4A1, EDNRB, SNRPE, BMP4, ZNF263, IGFBP5, HNRNPL, DEK, GPC3, VDAC1, CXCL9,
FOXF2, ZNF207, ZNF160, ACTG2, HEY1, GTF2H3, CST3, CCNB1, ZNF665, HNRNPA2B1, HIRA, FUBP1, DHFR, ZNF91, DPYSL2, CD99, SFTPC, ATP5ME, TSPAN7, PNN, PDAP1, ADH1B, NPIPB3, RELN, MSMO1,
TAGLN2, RSL1D1, CADM1, DNAJC7, CNPY3, TMT1A, NETO2, MPHOSPH8, COCH, HELLS, POLD1, TRMT2B, TUBB, SERPINF1, ODAM, RAD23B, SPARCL1, OPN3, CYB5A, PTHLH, SCD, ID2, FZD5, PRR11, ASPM,
KIFC1, SFTPA2, CSRP2, ST3GAL5, ADIRF, PSMD6, TSC22D2, CD44, ABHD17A, CXCL13, SMC1A, FADS1, CAV1, LPL, KIF20A, NUTF2, PLEKHO1, CITED2, ARL6IP1, SLC25A1, AOC3, MMP9, IRF8, GRB7, ZNF589,
CTNNB1, CCL21, AKR1C1, DNASE1L3, LSM5, HERPUD1, SRSF1, PRPH, FOXD1, DBI, DUSP1, CFD, GPM6B, ORC6, RNF125, MXRA8, C2CD5, SORBS1, FLNA, HMGCS1, BFAR, SLC6A8, ATAD2, OFD1, CNN1,
HAUS2, CCNG2, KLF6, LSS, ACAN, KCNN4, ITGA7, DDB2, MGP, FHL1, KIF14, SPRED2, RARRES2, TRAPPC3, COG7, DNMT3B, FGL2, LYZ, TBX2, HP1BP3, SPARC, MDFIC, KLHDC3, CALML3, RASL12,
IFRD2, FXYD1, RGS5, CD84, CLIP3, IGFBP6, MPPED2, TUBB2A, MKI67, CLEC3B, ZNF611, PLOD2, EIF5A, EIF2S3, PCMTD2, MAPK13, SPINK2, IVNS1ABP, EIF4B, CASP2, FBXW12, FILIP1L, ZNF430, NR3C1, APOA2,
HPGD, CD52, PLK1, LMOD1, ZNF394, PNRC1, MREG, BCLAF1, UBE2G2, PLS3, CNN3, RTN2, CD36, MAF, ZNF721, NFYA, CAV2, TCF4, CARHSP1, ERAP2, IER5

Down-regulated or lower (249):
SEL1L3, RTP4, S100A12, CKAP4, KDM5D, LAPTM4B, MUC16, OXTR, AAMDC, MT1F, MUC4, OLFM4, PSAT1, GAB2, ASRGL1, CD55, PTPRD, TPPP3, MGAT4A, SRGN, CCN2, RARRES1, PLPP2, ALOX5AP, MBOAT7,
NAV3, GOLM1, TRPS1, CSGALNACT1, MSRB2, MAGEA3, MSLN, CHD7, WT1, LGR4, TACSTD2, LAMC1, MAP7, CLIC5, CREM, LAPTM5, MAGED1, ADAMTS1, SIK1, S100A8, DEFA4, ARHGDIB, LRIG1, CXCL8, TSPAN12,
ANPEP, VLDLR, BPI, FAM120A, CFB, BBOX1, KRT5, DYRK4, GRIA2, NAMPT, PUF60, WFDC2, CXCL1, S100P, HPSE, EVI2A, MYRF, PIGK, ENC1, DOK5, NNMT, ANKRD10, FOLR1, RNASE1, IL1R1,
ENPP4, VNN1, CLC, TCIM, UPK1B, BICC1, NME7, CLDN10, GNAS, CYBRD1, MMP7, DRC9, MYO6, IGFBP3, ARF4, CDH6, WDR45B, RTN3, ISG20, HS3ST1, GALNT3, DNAJC10, PAK1, TM4SF1, ELANE,
MAGED2, MAGEA6, EGR3, GPR65, KRT7, CEACAM8, UAP1, LTF, CRISP3, PDZK1IP1, PTPRN2, DEPTOR, F3, STC1, IFITM2, PFKM, WWC1, PXDN, UCP2, ATP6V0E1, ASNS, WIPI1, INSR, S100A9, MAP9,
FOXG1, CDC42EP3, PLEKHB1, RBP1, MXRA5, SLC7A1, IER3, CHPT1, MAMLD1, NOTCH2, PDGFRA, FBLN5, PRG2, LY96, PRAME, DEFB1, BASP1, C3AR1, CASP10, SST, PDZD8, CLNS1A, NANS, NINJ2, INHBA,
ALOX5, S100A11, GATA6, IFITM3, PRTN3, EIF1AY, TIMM17B, SERPINB2, CXCL6, CLDN3, ZDHHC11, ADAM8, B4GALT5, MGAM, THBS1, CHL1, FPR1, SCG5, DLK1, MS4A3, PTX3, GALC, PHGDH, BHLHE41, TMEM267,
ALDH3B1, TFF1, ARMCX2, FAM171A1, ARHGEF2, TFF3, TXNDC9, SLC44A4, CPD, DNAJC6, SERPINA5, KCNJ16, PARP8, EHF, MT1G, GABRP, RSF1, MT1HL1, SMARCA2, SLC39A8, ALG8, CAPN3, FBXL7, CACNA1D, PPM1H,
DNAJC12, SNAP25, LCN2, OLR1, BIN1, SPON1, SCGB2A1, TCN1, TIMM9, TMEM45A, CCPG1, MYB, NT5E, PLAUR, PHYH, MT1H, CLGN, ZFAND1, WASHC4, VTCN1, LAMP5, AZU1, FNDC3B, CHI3L1, FMO1,
SLPI, CFI, ASXL2, ADGRL2, GFPT1, IFITM1, RGS4, ANXA3, RPIA, IFI44, PLAC8, NQO1, CYP1B1, ECI2, HBB, EMX2, PROM1, CPM, DACH1, PRKCA, ST6GALNAC5, MLF1, SPAG1, UBR4
